Organism: Homo sapiens
Source: Enrichr library LINCS L1000 Chem Pert
Set type: genes differentially expressed after treatment with a drug or compound
Resource: https://clue.io/

Up-regulated or higher (96):
AAK1, AHCYL2, ALDOB, ANKRA2, ANXA11, ANXA2P1, APAF1, APIP, ARHGEF18, ARID1A, ARL4C, ASAP3, ATAD2, ATP6V0A2, AURKA, BABAM2, BAX, BCAT1, BMP3, BNIP3, C11orf71, C1orf35, C2CD2L, C5, CACNA1D,
CAPN10, CAPN9, CAT, CCDC144A, CCDC59, CCDC91, CCNA1, CD44, CEP85, CHD8, CLU, CNOT3, CNOT8, COCH, COPS7B, COPS8, CPN2, CPNE6, CREBL2, CRISP1, CSGALNACT2, CTAG2, DCLK1, DNAH3, DR1,
DSN1, ELP3, EMG1, EVA1B, FAM174C, FBXO24, FCGR2C, GALR2, GHR, GJD2, GTF2H3, H2AX, H4C4, HERC6, IFI44L, IL22RA1, ISOC1, ITGB4, ITIH3, KIAA0753, KIT, MAP3K4, MARS1, NFIB, NRF1,
PLP1, PLS1, PODXL, PRCP, PROS1, PTPRC, RASA1, RFPL2, RFX1, RNH1, SLC30A10, SOD2, SPPL2B, SQLE, STK10, TMEM106C, UCP3, UTP14A, VCAM1, XK, ZNF821

Down-regulated or lower (74):
GPATCH1 FKBP1A ZNF783 EFCAB14 HTR3A EYA2 ZNHIT3 ATP5MG CENPM PHKB SGF29 IGF2BP2 RFX5 ZNF79 FXYD7 H3C8 DDX3X OXCT1 CDC5L CLN5 DDX28 FKBP4 CROCC CRYZ DMAC2L
GAA DNAJC4 OXA1L ACTR2 DAXX CCL18 PPAN KRT4 FAM149B1 DCUN1D4 SMNDC1 BBIP1 CUL9 GAPDH CHD3 GATA3 DSP EVA1B EVI2B ZNF787 IL15 ASGR1 OR2W1 SHB SKIC2
EPM2AIP1 TUBB6 ELK4 METRN ZNHIT2 EMC7 CDH3 FZD1 FAIM ATP5PD HINT1 EIF4A1 ALX3 CASP10 COA1 BICD1 ZNHIT6 ADCY2 LINC01565 AQP1 ASMT HRC BIN1 LRP10

Set: CPC006 SNUC4 6H-vorinostat-10.0
